Organism: Homo sapiens
Source: CM4AI KOLF21J CRISPRi Gene Perturbation Atlas, Harmonizome

Up-regulated genes (213):
A1CF, AARSD1, ABCA4, ABCC9, ACACB, ACER3, ADAM18, ADAM20, ADAMTS14, ADPRS, AGXT2, AKR1B15, ALX1, ANKRD60, ANXA13, AP3B2, APOL1, ARMS2, ARRDC5, ASB15, ASB9, ASTL, ATP2B3, ATP6V0D2, BDKRB2,
BLTP1, BTBD16, BTC, BTK, C11orf91, C16orf78, C9, CACNA1S, CACNG3, CALML5, CAPN14, CCDC190, CCDC42, CCS, CDK11B, CHCT1, CIROP, CLDN2, CLEC18A, CNNM2, COPZ2, CSRP3, CTRL, CXCL16, CYP1A1,
CYP4B1, DDC, DEF8, DERPC, DES, DLAT, DNAJC9, DOK7, DSG3, EFCAB12, EIF4E3, EMILIN1, ERICH6B, FAIM2, FAM3D, FCER1G, FCMR, FGF16, FGR, FOXC2, GH1, GJA3, GJB1, GMFG, GPR26,
GREM1, GYS2, H1-0, H2AJ, H2BC6, H4C12, HCLS1, HOPX, HP, IBTK, IFT52, IL10RA, IL18, IL1RAPL1, IL5, ISL1, KISS1, L1TD1, LAMB4, LHX5, LIPH, LMCD1, LTBP2, LY6S, LYPD5,
MAEL, MAGEC3, MAP3K2, MAPK11, MCHR1, MCHR2, MEOX1, MLANA, MNX1, MORC3, MRC1, MYH3, MYOM2, NANOGNB, NDUFAF4, NEURL4, NFAM1, NLRP3, NMD3, NOTUM, NRIP2, NRSN1, OBSCN, ONECUT3, OOSP1,
OR9H1, OSGIN1, OTUD6A, PCDHB10, PCLAF, PHOX2A, PIDD1, PLA2G2C, PLPBP, PMP2, PNPLA3, PPP1R3A, PRSS38, PRSS55, PSG3, PTH1R, RAD51AP2, RAG1, RAMP1, RASSF6, RGPD6, RIIAD1, ROBO1, RP1, RSPH6A,
SCRT1, SEC14L2, SERPINA5, SERTM1, SFTPB, SH2D7, SHE, SLAIN1, SLC15A3, SLC22A14, SLC30A10, SLC36A3, SLC37A2, SLC46A3, SLC61A1, SLC66A3, SLC6A17, SLC6A18, SMARCD2, SMIM41, SPATA25, SPHK1, SPI1, SPRR2E, SPRTN,
STING1, STX11, STYXL2, SULT1A4, SYTL4, TBC1D28, TECTB, TEKT2, TEX101, TFEC, TG, TGFBRAP1, TH, THOC2, TIPE2, TMEM176A, TMEM218, TMPRSS15, TNFRSF6B, TRPC7, TRPM5, TXNDC15, UBA7, UCP3, UGT2A1,
URAD, USP12, USP28, VPS33A, VXN, WNT10B, WNT16, ZBTB25, ZC3HAV1, ZEB2, ZFP57, ZNF586, ZSCAN4

Silenced gene: GMCL2
